Terfenadine
Homo sapiens, Enrichr library LINCS L1000 Chem Pert Consensus Sigs

Set type: genes differentially expressed after treatment with a drug or compound
Resource: https://maayanlab.cloud/sigcom-lincs/#/Download

Up-regulated or higher (240):
SLC7A7, AKR1C1, CDKN1B, ADIPOQ, SDCBP, STXBP2, SSR4, WBP2, SQSTM1, PCOLCE2, STC2, TMC5, WLS, CEBPB, ACAT2, TKT, ME1, AQP9, NOP53, ACSL1, SOX9, APOD, BIRC3, ATF4, ALDOC,
VEGFA, ASXL2, PRR4, FADS2, SCGB1D2, CLCN6, RDH11, OPTN, MYC, IFI44L, RBM47, FDFT1, PPP1R3C, NCF2, INSIG1, IDH1, TMEM135, SEL1L, SCGB2A2, TSC22D3, BHLHE40, AGTR1, SLC16A6, F5, IL1RN,
CLIC4, IFI16, IFI27, G0S2, SLC19A2, NPC1, TFPI2, SLCO4C1, HSD17B7, RABGGTB, CETN2, SULT1C2, DHCR24, SPINK1, SETD5, DUSP4, HPCAL1, GOLT1B, STC1, DHCR7, DPYSL2, AMDHD2, KYNU, LDLR, TMEM140,
DDIT3, MLPH, TNIP1, NSDHL, AKR1C3, NTRK2, CST1, SLC1A4, HILPDA, C5AR1, CAPG, CD55, TRIB3, IGFBP6, SH3BGRL, TMCC1, IFI44, CHAC1, SCNN1A, SFRP1, ELOVL5, RRAGD, PNRC1, CNOT4, HMGCS1,
ACSL3, IL17RB, AK4, BTG1, AZGP1, FAM50A, XBP1, FADS1, TPP1, IGF2BP3, SREBF2, BNIP3L, LPIN1, CBS, BASP1, UGDH, WIPI1, ACACA, HNRNPA1, HMGCR, GSTA1, MSMO1, ASNS, ACLY, ORAI3,
CEP57, PSAP, QPRT, MVD, INHBE, FOXO4, CFB, ELOVL6, BBOX1, AQP1, SQLE, ABHD4, PDZK1IP1, CYP51A1, CRYBG1, G6PD, ALOX5, WDR45, KLHL24, LSS, SRD5A1, RRAGC, BLNK, SCD, SLC3A2,
DDIT4, TUBA1A, FTH1, OAS1, HBP1, PIP, FOXO3, CD52, NUPR1, NFIL3, DCLK1, PHGDH, MX1, SC5D, PIK3IP1, MXI1, INSIG2, DNAJB9, HSPA6, TFPI, MAFB, RNMT, LARP6, IDI1, MKNK2,
CNPY3, CYP1B1, MID1IP1, GRN, CD36, PRSS8, PROM1, RNASE1, EBP, PTPRK, PTGS2, GSTP1, CLEC7A, CCNG2, GABRE, PANK3, LAMB3, GDF15, MTHFD2, DAB2, SREBF1, VAT1, SLC7A11, MGLL, SERPINA3,
ASS1, INSR, GLRX, AKR1C2, HERPUD1, COBLL1, TGFBI, FASN, ZMYND8, ANG, ARHGEF2, GPR137B, AKR1B10, SYBU, PSAT1, SLC2A6, SLC38A1, KDM3A, FDPS, ZFP36L1, CEACAM6, SERPINA1, GRB10, NOTCH2NLA, GOLGB1,
PCK2, NQO1, MARF1, MAGED2, NDE1, SH3TC1, ERG28, NEU1, PKM, BHLHE41, CDK19, RAP1GAP, CSTA, HSPA13, HMOX1

Down-regulated or lower (246):
ABCE1, ABCG2, ACTA2, ADA, AFG2B, AKIRIN1, ALDH1A3, ALDH3A2, AMD1, ASH2L, B3GNT2, BIRC5, BMI1, BOP1, BTBD3, C1QBP, CA2, CADM1, CCDC86, CCN2, CCNA2, CCND3, CCNE1, CCT2, CD38,
CDC25A, CDCA4, CDK1, CFAP298, CKB, CLCA4, CLEC11A, CLUH, COL1A2, COL3A1, COPS4, CSRP1, CST7, CYC1, CYCS, CYP26B1, DCK, DDHD2, DDX21, DHRS11, DKK1, DLC1, DLGAP5, DMD, DONSON,
DPH2, DUOX2, DYNC1I1, EDN1, EED, EFEMP1, EIF4A3, EIF5A, ELAVL1, ENC1, ERLIN2, EXOSC2, EXOSC4, EXTL2, F2RL1, FAM216A, FAM3C, FGF9, FGFR3, GALC, GALNT1, GBP1, GINS1, GLS, GLT8D2,
GNLY, GPD1L, GRWD1, GSTM3, GTF2A2, GTF3C4, GYG1, GZMA, GZMB, HDAC1, HLTF, HOPX, HSPA8, ID1, ID3, IDH3A, IFRD2, IL13RA2, IMPA1, ING2, ITGA4, ITM2A, JPT1, KIF20A, KPNA2,
KRT13, KRT19, KRT7, LAPTM4B, LMNB1, LMNB2, LSM1, LSM6, LUM, LY6D, MAD2L1, MAGEA3, MAGEA6, MAK16, MCM10, MCM4, ME2, MIS18A, MMP12, MRPL20, MRPS12, MRPS28, MRTO4, MT1M, MYBL1,
MYCBP, NAA15, NAE1, NCAM1, NELL2, NID1, NIP7, NLRP2, NOL11, NOP16, NOP56, NPM3, NT5DC2, NUTF2, OAT, ODC1, OIP5, OXCT1, PAK1IP1, PALLD, PBK, PCYOX1L, PDGFRA, PDLIM3, PDP1,
PDSS1, PEG3, PHACTR2, PLAC8, PLEKHJ1, PLK2, PLPBP, PMPCA, PNO1, POLE2, POLE3, POLR2I, POLR2L, POLR3K, POP4, POP5, POSTN, PPIC, PPID, PPIF, PPP2R5E, PRKAR2B, PRMT1, PSMA4, PTGER2,
PTTG1, PUF60, PUS7, RAB23, RBP1, RCAN1, RCN2, RER1, RFC5, RFK, RGS2, RIC8A, RNFT1, RRM2, RRS1, S100A10, S100A8, SELENOT, SELENOW, SFPQ, SHROOM2, SLC25A14, SLC26A2, SLC4A4, SLIRP,
SNRPD1, SNRPD2, SNRPE, SNRPF, SRM, SRSF1, SRSF3, SRSF7, STMN1, STOM, SULF1, TARP, TENT5C, THAP11, THBS1, TIMM8B, TKTL1, TMEM14A, TMEM50B, TOR1A, TOR3A, TPM1, TPM2, TPRKB, TRIAP1,
TRIP13, TSLIG3A, TSPAN4, TSR1, TUBB4B, TYMS, UBE2N, UBE2S, UNG, UQCRFS1, URB2, VDAC3, VRK1, WWC2, WWTR1, YME1L1, YRDC, ZDHHC13, ZIC1, ZNF586, ZWINT
